Organism: Homo sapiens
Source: Enrichr library LINCS L1000 Chem Pert Consensus Sigs
Set type: genes differentially expressed after treatment with a drug or compound
Resource: https://maayanlab.cloud/sigcom-lincs/#/Download

Up-regulated or higher (246):
HK3, KRT7, PEX11A, EREG, NUP205, MAGT1, SQLE, CYP1B1, MPZL2, SNAP25, NCAM1, LAPTM4B, SPTAN1, NUP85, ACP6, NUAK1, PRPF19, LCN2, ADGRG6, COCH, TSPAN6, DDR1, IDE, EMX2, CWH43,
CFLAR, MAMLD1, HEBP2, ECHDC2, S100A9, CES1, CKAP4, ALDH3A1, SPATS2L, MECOM, RRS1, ELANE, GATM, EIF2AK3, RGS17, F13A1, CCDC47, PRPF8, SFRP4, S100A2, SCEL, FAM171A1, RNF167, ST6GAL1, RBM3,
CCNF, TNFAIP2, PI3, CEP350, TNFSF10, TCFL5, MAGEH1, NR3C1, ATP11B, BHLHE41, CHST2, AKT3, LTF, GALNT3, PIR, MAP3K5, SPTBN1, GNPTAB, CMTM6, SLC26A2, CD200, TRIB2, PDE8B, PSMD3, EPHX1,
SNX10, SVIL, COX7B, DPYD, PRKDC, PLAT, KLK8, SNTB1, ERAP2, RNASE2, PCP4, CRISP3, FCGR2B, AKR1C2, MMP8, DDHD2, GNA15, EIF1AX, DEPTOR, CDA, SLC47A1, LMNB1, PCDH9, COG7, ACSL1,
LMO4, ARG1, ALDH1A1, LYST, RCAN2, SOSTDC1, FERMT1, ENC1, RARRES1, CDC42, CCNA2, S100A7, CDS1, CLTC, MUC16, PGC, PLA2G2A, GPD1L, PLBD1, SMC1A, AHCYL1, P4HTM, ID4, HP, ZNF430,
SEMA3C, AGR2, COL15A1, RFC2, MMP12, CHL1, ALDH3A2, CHFR, TBX2, ACP5, AKR1C1, EML4, SERINC5, CREB3L2, TDO2, SCNN1A, LYPD1, DLST, PTPRO, AK1, GPER1, SLC2A5, FCN1, RAD23B, ARHGEF3,
PCNA, KLK6, RAB25, JAG1, VAMP8, RNF43, CLDN4, CALB1, EDNRA, NPIPB3, INAVA, ALDH1A2, MYO5C, HBD, PARP2, HES1, PERP, ELF3, PRKCA, IDH2, CCNA1, OLFM4, KCNN4, FRMD4B, ACSM3,
VPS13B, MED24, MARCKS, HNRNPH1, CTSH, UTRN, CCL18, GNAS, RRM1, ZBTB38, CKB, TYRP1, TPD52L1, CLDN10, ALOX5, CCNB1IP1, SGMS1, ID3, TOP2B, TGM2, CHIT1, SCD, TAF15, PLCB1, APOBEC3G,
CLDN8, PPP2R5E, MEF2C, PEG10, F3, CADM1, EPHB2, EPCAM, MAN1A1, CYBB, LGR5, GTF2I, PSRC1, MSL1, GNA11, LZTS3, CSTA, PTPN22, SPON1, PDZK1IP1, NPY, CPD, SLC6A14, EIF5, TKT,
TRIM24, SLPI, S100A8, SRSF1, ATP2C1, PON3, FABP7, TMOD1, HIRA, LEF1, TLK2, PCYOX1, AKR1B10, MNDA, CD14, HOPX, SLC37A4, MGST2, TACSTD2, BCLAF1, SMURF2

Down-regulated or lower (246):
ABHD6, ACKR3, ADA, ADH5, ADM, ADO, AGTR1, AMDHD2, APOD, ARHGEF7, ARNT2, ASMTL, ASPN, ATF3, AXL, BEX4, BST2, CA2, CAB39, CANT1, CCL2, CCL5, CCN2, CD320, CD36,
CDC25B, CDCA4, CDKN1B, CDKN1C, CDKN2A, CFH, CGA, CILP, CLNS1A, COL2A1, CPB1, CPS1, CREM, CRIP1, CTSW, CXCL12, CXCL14, CXCL2, CYFIP2, DAD1, DCPH1, DDX3Y, DERA, DLX2, DNAJA3,
DNAJB4, DNAJC12, DUSP6, ECM1, EEF1A2, EFHD1, EGR1, EIF1AY, EIF3G, EVA1B, FABP4, FABP5, FAT4, FBLN2, FBXL12, FKBP11, FKBP4, FOS, FST, FSTL1, FTH1, FUT1, G3BP1, GABRP, GALNT6,
GAS1, GDF15, GNG12, GPNMB, GPX4, GSTM3, GTF2E1, GTPBP8, GZMK, HAT1, HBP1, HERC5, HK2, HMG20B, IER5, IFI27, IFI44L, IFI6, IFIT1, IGF2BP3, IGFBP1, IL32, IRF7, IRS2, ISG15,
ISG20, ITGA5, JADE3, JCHAIN, KCNE4, KDM5D, KRT14, KRT20, LAMP5, LAP3, LEPROTL1, LGALS1, LGALS3BP, LGALS4, LOXL2, LPCAT1, LTB, LY6E, MAP3K7CL, MAP7D1, MBOAT7, MFAP2, MGLL, MN1, MRPS30,
MT1E, MT1F, MT1G, MT1H, MT1HL1, MT1M, MT1X, MT2A, MTCL1, MTUS1, MX1, MXI1, MXRA8, MYL6B, NAT1, NKG7, NNMT, NPR3, NPY1R, NRBF2, NTS, NVL, OASL, OPN3, OXTR,
P2RX5, PAPSS2, PCLAF, PCSK6, PDGFD, PDGFRL, PDHX, PIP, PLA2G4C, PLAAT3, PLAC8, PLGRKT, PLIN2, PNMA8A, POLR2I, PPARG, PPIF, PPP1R1A, PRKAR2B, PROM1, PRRG1, PTPRCAP, PTS, PXDN, QDPR,
RAB29, RABAC1, RAI14, RAMP1, RECK, RIPOR2, RND3, RPS27L, RPS4Y1, RRAGC, RSAD2, RTN2, RUNX3, SALL2, SCGB1D2, SCGB2A2, SDC4, SELENOW, SERPINB2, SERPINE2, SERPING1, SGK1, SLC16A6, SLC1A1, SLC20A1,
SLC25A15, SLC29A1, SLC30A1, SLC38A1, SLC6A8, SMAD3, SNAP23, SNCA, SRPX, SSBP2, STAT6, STC2, STK10, SYBU, SYNM, TAF10, TBCB, TFF3, TFPI, TIGAR, TIMM22, TIMP1, TIPARP, TLR4, TNFAIP6,
TNFRSF10B, TNIP1, TNIP2, TNNT1, TOX, TP53BP2, TPM2, TRIM22, TRIO, TSEN34, TSPAN13, TSPAN3, UBE2B, UFM1, VAMP1, VAV3, VTCN1, YTHDF1, ZBTB18, ZC3H13, ZCCHC24

Gene list: Doxofylline
